# AC-98-UW57_1uM

Organism: Homo sapiens
Source: Harmonizome dataset NIBR DRUG-seq U2OS MoA Box Gene Expression Profiles
Set type: drug perturbation
Association: gene-drug perturbation associations by differential expression of gene following drug perturbation
Measurement: gene expression by RNA-seq

Dose=1uM, Suplatast (Novartis, 71774)

Increased expression (16):
- BUD31 (BUD31 spliceosome associated protein)
- RPS29 (ribosomal protein S29)
- RPS14 (ribosomal protein S14)
- NDUFA9 (NADH:ubiquinone oxidoreductase subunit A9)
- RPS21 (ribosomal protein S21)
- RPLP2 (ribosomal protein lateral stalk subunit P2)
- RPL38 (ribosomal protein L38)
- C19orf33 (chromosome 19 open reading frame 33)
- ATOX1 (antioxidant 1 copper chaperone)
- UQCR11 (ubiquinol-cytochrome c reductase, complex III subunit XI)
- ATP5F1E (ATP synthase F1 subunit epsilon)
- ROMO1 (reactive oxygen species modulator 1)
- POLR2L (RNA polymerase II, I and III subunit L)
- MICOS10 (mitochondrial contact site and cristae organizing system subunit 10)
- HSPA8 (heat shock protein family A (Hsp70) member 8)
- IER3IP1 (immediate early response 3 interacting protein 1)

Decreased expression (4):
- ZNF740 (zinc finger protein 740)
- PMEPA1 (prostate transmembrane protein, androgen induced 1)
- PDLIM3 (PDZ and LIM domain 3)
- NR1D1 (nuclear receptor subfamily 1 group D member 1)

Link: https://pubchem.ncbi.nlm.nih.gov/compound/71774
